Organism: Homo sapiens
Source: Enrichr library LINCS L1000 Chem Pert
Set type: genes differentially expressed after treatment with a drug or compound
Resource: https://clue.io/

Up-regulated or higher (22):
- KAT7 (lysine acetyltransferase 7)
- GNG5 (G protein subunit gamma 5)
- MELK (maternal embryonic leucine zipper kinase)
- PCLAF (PCNA clamp associated factor)
- ASCL1 (achaete-scute family bHLH transcription factor 1)
- ZZEF1 (zinc finger ZZ-type and EF-hand domain containing 1)
- APOOL (apolipoprotein O like)
- PLEKHH3 (pleckstrin homology, MyTH4 and FERM domain containing H3)
- CHD8 (chromodomain helicase DNA binding protein 8)
- AURKA (aurora kinase A)
- CACNB2 (calcium voltage-gated channel auxiliary subunit beta 2)
- RAB5C (RAB5C, member RAS oncogene family)
- CREBL2 (cAMP responsive element binding protein like 2)
- LMX1B (LIM homeobox transcription factor 1 beta)
- CWC25 (CWC25 spliceosome associated protein)
- BTF3P11 (basic transcription factor 3 pseudogene 11)
- SDHAF3 (succinate dehydrogenase complex assembly factor 3)
- ITGB3 (integrin subunit beta 3)
- CYP51A1 (cytochrome P450 family 51 subfamily A member 1)
- KNOP1 (lysine rich nucleolar protein 1)
- APBA1 (amyloid beta precursor protein binding family A member 1)
- DMWD (DM1 locus, WD repeat containing)

Down-regulated or lower (6):
ADH5, ASGR1, CALU, CEP97, DUSP4, RAI14

Gene list: CPC008 A375 6H-BRD-U88878891-10.0
